Organism: Mus musculus (genes given as human orthologs)
Source: Harmonizome dataset RummaGEO Gene Perturbation Signatures
Set type: gene perturbation
Association: gene-gene perturbation associations by differential expression of genes across RNA-seq samples from NCBI GEO
Measurement: gene expression by RNA-seq

Increased expression (399):
PCOLCE2, BEX2, SOX2, IQGAP1, RPS6KL1, ABCA7, PDE1B, NR5A2, TAOK2, TUBA1C, ARHGAP21, JAKMIP1, HK1, CFP, SPARC, MACF1, SULF1, LRCH4, ACSS1, DUT, PRSS35, MIP, ST14, NCSTN, LAMP2,
AHNAK, CADM1, SDC4, HMGA1, NANOG, ZIC2, HIP1, GLIPR1, NCAM1, RENBP, NDRG1, CDH2, FN1, TRIM36, MSLN, PGC, KIF5A, NID1, TAPBP, NTN1, C3orf52, BPNT1, PLEC, SPP1, SMS,
RFX2, ZNF710, ALPL, LY6E, GLOD5, NAAA, GPRC5A, MTMR12, MCF2, CCND1, HEXB, TFCP2L1, AGPAT1, ZNF280C, ELMO1, ARHGAP23, CHMP4C, A4GALT, CD63, RAVER1, ODF2, TENM4, ELAVL2, GSS, DENND2C,
HMGCR, PDGFA, AFF1, FBXO22, SLC44A1, TACC2, IGSF9B, PRCP, RBM47, DDX23, KCP, CPSF4L, ADAM19, ADAMTS16, TAF1D, WASF3, RPL36, SCPEP1, TCL1A, TSPAN14, UAP1L1, USP54, RPL28, KIT, TUBA1B,
RNF125, DLG5, MCAM, UTRN, PLIN3, PIP4P2, TBC1D9, SOX21, MOK, SLIT2, DNAJC6, CKB, SEMA4B, KLHL11, ACTB, SLC75A1, N4BP3, TFRC, TPI1, NOTCH4, ETV5, NOPCHAP1, PHAF1, ULK1, CD109,
BAIAP2, TRIM2, ANKRD52, MDM4, CKMT1B, GAPDH, SLC17A9, RASGRP1, GRB10, MDC1, WDR62, ZNF462, BRPF3, AGO2, BRIP1, IL6ST, TUBA1A, EPHA4, SLC12A7, ZSCAN10, PGAP6, FTH1, LRRC15, DMTN, LRRC8D,
HEXA, KAT6B, RREB1, TBC1D24, GJB3, FXYD6, ALG13, EEF2K, POF1B, ILDR1, DCAF13, FLNA, ABI2, TSPAN7, NRP2, INHBE, TFAP2C, ZFP42, AHNAK2, SRRM4, BCOR, TPP1, DPYSL3, ADI1, SLC38A7,
SEC16A, SLC15A1, LRRC34, SALL3, DECR2, LY75, GUCY1A2, CLCN7, TP53, ZNF697, RAP1GAP2, GJB4, JUP, CDH13, EMC1, SLC25A36, ZNF296, FAT1, MPG, STMN1, LRRN2, S100A11, SUSD2, NPC2, APOBEC3H,
LRATD2, EPHB4, SLC28A1, SMCR8, P4HB, ARMCX1, AKAP12, KCNH3, GNL3L, OGDHL, PRDM14, ZNF518B, WIZ, USP29, TECR, MCF2L, DPPA3, VIM, NOTCH1, TMEM47, IGF2BP2, UCP2, TBC1D13, NOTUM, H2AC4,
DPYSL2, COX6A1, VDAC1, HSD17B14, KLF4, MAPK8IP2, TMEM131L, SVIL, PLTP, ESRP1, TGFBR1, PGRMC1, JAM2, TTC28, NMRK2, KLHL13, FGFBP1, APOE, ICAM1, CPA6, ZC3HAV1, CLDN4, CD24, FBRSL1, KCNH8,
STMN2, EEF1A1, SCARB2, NOTCH3, RBM14-RBM4, NGFR, SLC6A6, GAD1, SLC7A11, ACTG1, CCDC141, FHL1, HMCES, GPX2, CDH3, NABP1, MC5R, TUBB3, ABCC5, GLI2, HSPB8, MYCN, TRPM1, SH3GL2, CDC42EP2,
SLC12A8, RIGI, B3GNT5, HNMT, DST, DENND2B, MAP1B, CD55, TIMP1, CYP20A1, LDLR, YWHAZ, SPIC, FAM53B, NID2, GJB5, INAVA, SPTBN2, FSCN1, USP10, RRAGD, SOD1, EEF2, IRAK3, SOD2,
RASGEF1A, TFEB, LDHB, MSN, EPHX2, HCK, GNAS, EPPK1, SEPTIN9, CHEK2, PRRC1, HSPG2, TSTD2, CANX, NABP2, CERCAM, THBS2, SLC27A2, TSKU, FZR1, ARGLU1, TCF7L1, CCDC85A, CPT1A, TCF20,
ADARB2, MSRB2, AOAH, H1-5, MYH9, ANKRD10, ROR1, GRN, DNM1L, PATZ1, CDHR1, JAG1, SFRP1, GDF3, VCAN, FREM2, CTSA, RPL39, DDAH2, PLXNB2, MYH13, LIMA1, SASH1, GLIS3, DNAH8,
FLNB, PRRT2, MEST, PTCH2, MTNR1B, PNPLA8, TRPS1, FABP3, EZR, WNT3, HYOU1, SLC7A3, MOV10, PLEKHG5, NUCKS1, DPP7, ADGRG6, FBLIM1, SFMBT2, CLCN6, ESRRB, PFKP, PGAM1, ADGRG1, DLC1,
CXADR, H1-4, WFDC2, SLCO4C1, NEFL, SLC40A1, TRIM47, TM9SF4, FUT9, UBA1, KLF8, LAP3, CDO1, KRTDAP, CD38, LNPEP, HSF2, PIAS2, SH2D4B, FZD5, SLC8B1, TVP23A, MITF, GNG3

Decreased expression (1062):
TRAF3IP2, FJX1, BCAR3, ST6GALNAC4, RNF152, CIDEA, HOXB4, MAJIN, HOXB2, RARG, CA2, FOXA1, MGAT4D, OCLN, TEX12, BLVRB, BRDT, CLMB, VAMP8, ARHGDIG, CDK5RAP3, CCDC126, KDM2B, POLR3K, MCAT,
PLA2G12B, SEMA3E, UNC50, UBASH3B, AKR1E2, CMC2, AFAP1L1, BBS5, HORMAD2, FGF19, RPP30, FCGRT, EPCAM, HMOX2, CMSS1, MTARC2, CLSTN3, GALNT6, FOXP1, ITPK1, CABP1, ADGRA2, SNTA1, DGKZ, AKAP6,
CRCP, PCDH8, FAM216A, CCND2, SULT4A1, ETV4, KIF3A, COPS3, DDIT4, CTSF, USO1, PMP22, CENPB, GUSB, SYCE2, ERMP1, WDR41, CHCHD6, CTBP1, RNASEL, MRPS10, TIMM21, RLBP1, TTYH3, TSPAN3,
SPRY4, E2F1, SMTNL1, RILPL2, HJV, GMDS, PHLDA2, GATA6, TMEM45A, CCDC194, MAP3K3, MXI1, CACNA2D4, SAC3D1, RNF128, RASL11A, AK7, ARHGDIB, RAD9B, KRT18, ELOF1, C1orf210, SLC16A2, DUSP4, RFC4,
DNAJB2, SLC26A2, TOMM40, EXOC6, CALM1, COQ7, CHMP7, MARVELD1, BST2, PYCR3, CHUK, CRYGC, CCSER1, SLC44A4, TCFL5, CAPN7, VAPB, TMEM229B, STRA8, PRRT3, DSC2, DESI1, RIOK2, DYNC2LI1, PECR,
HECTD3, TXNDC5, TNFRSF19, PLPP7, PTTG1, RIMKLB, ECSCR, CDC16, WWC2, PEX5L, CCM2, APOO, MBIP, MGMT, CAND1, CAPNS1, SLAMF9, UNC119B, MCRIP2, AKR1B1, RHCE, PI4K2B, HDAC8, TGFBI, IL11RA,
ACTN3, PTPRZ1, UBE2J1, NECAB2, SGCB, SPESP1, ZMYM3, SHCBP1, ATF1, PSMD3, APOM, AIFM2, ZNF281, LRRC59, SMPD1, TMEM72, DYNLT2, PLCB4, YAF2, ITM2C, ATG101, KRT20, RRAS2, ZBTB32, GGT1,
NPL, FKBP6, SLC25A31, KHNYN, ZCCHC10, FOXG1, TAFA4, GNG2, DHX33, MECR, SLC43A2, DNPEP, CCN2, BCAS1, RAB13, TMEM120B, MGST1, DNAJB11, IFI35, CCNE1, GUCA1A, BIN2, AKAP7, DZANK1, FLYWCH1,
SEC11C, NCEH1, LY6K, VHL, GRHPR, GPRASP3, GPM6B, HSPA4, DYNC2I2, SMARCA5, ID2, MMD, SULT6B1, LPIN2, TMEM70, KCNC1, TINAGL1, MMP9, PFKM, MAP10, SYCP3, CAPG, HDAC6, PTPRO, TMEM183A,
DOK4, M1AP, CRYL1, TCP11, GINS2, MOB1A, DMAC2L, VIT, AQP3, SH3BGRL2, RAPGEF5, MTRF1, BCAM, CDX1, RNF103, UFC1, CYP26A1, CLDN3, PAIP2B, BCAP29, TMED3, HIF1A, RP9, SFRP5, COG7,
METTL27, TEX101, PNPO, MRPL55, SMYD4, TMEM205, TK1, PRTG, PRXL2B, DLEU7, TTC7B, BBX, PPM1A, RGS10, TUT4, PLA2G12A, SMYD2, MEIS2, ZSWIM7, NUBP1, NHEJ1, ALKBH3, ACAT1, ADH4, PHLDA1,
UNC93B1, CALD1, LZTS3, ETNK1, MTFR1L, SEPHS2, ATF3, SH2D1A, OLIG3, HAUS7, MAPK13, AS3MT, TMEM50A, MATN3, H1-0, SPATA24, RHEBL1, MDK, DNAJC12, SPECC1, CDC123, HACD2, TSPAN18, FITM1, CORO1A,
MRPL3, TLE6, IFRD1, FLYWCH2, MOB2, APOBEC2, SAXO6, SKIL, LLGL2, HOXB7, ALS2CL, PORCN, GPAT2, NEK6, PJA1, ENO3, GPM6A, IRAG2, RASIP1, ELAVL1, TEAD2, ZPR1, ASF1A, HEATR3, CREB3,
RAB3IP, SLC35F5, AIF1L, CTSC, GNMT, DPY19L3, DDC, RAMP3, NUDT22, RPS19BP1, KHK, PLVAP, ZNHIT3, UFSP2, DDA1, PSTPIP1, LMNB1, ATPAF2, SPC25, USP19, RPA1, ACTR3B, MEIOC, CYP26C1, FAM185A,
SDHAF3, ZNF239, DMC1, AK3, GBA2, TCHH, TMEM37, GSN, CTPS2, SMIM14, TVP23B, NPR1, GMPR, NPHP1, ETF1, NXN, COG6, INSIG2, PDK1, RAD21, HCFC2, MUL1, BOK, EHD4, SCCPDH,
RCN2, RBP4, SIPA1, ACP1, CPT2, SVBP, BTRC, ARHGEF39, NICN1, EHMT2, CYP11A1, XBP1, COPRS, TRADD, KLHDC2, CAPN2, HINT2, ACTN4, MIS18BP1, PIM1, CCS, SKAP2, PLCD1, PON2, CIAO2A,
FBP1, PSTK, THOC3, STRA6, PKDCC, PLA2G1B, CMIP, SNX24, ZNHIT6, REXO2, CCDC28A, SUPT4H1, ESRRA, USP39, USP1, SMIM36, BAD, DSCC1, SLC4A5, MOCS2, PPP2CB, WDR54, PRIM1, CTNNB1, TPMT,
TSPO, PKP3, CASP6, MAPK3, CD14, TRIM44, POU3F1, MEAF6, RCAN3, DIPK1A, FDX2, TENT2, NCMAP, TASP1, ACAD8, MRPL46, LRP11, GALK2, RAP1B, SEPTIN10, CUL5, ELAC2, DES, TMEM254, HILPDA,
P4HA2, RHOF, AUH, SNX9, TMX1, AURKC, TFCP2, EPOP, AP3S1, DAZL, PHB2, TRABD, TMED2, CACNG6, CCNDBP1, CBR4, DKKL1, MFNG, GMPPA, ANKRD22, GOLGA5, SLC25A46, SYCE1, NANS, SAT2,
SMAD6, GADD45G, CLU, LDOC1, CAMKK1, DRC9, STRIP1, SAMTOR, ZNF618, MKRN1, TGDS, ATPAF1, PLGRKT, DUSP6, ACAP1, ARFGEF3, P3H4, ATG3, PCLAF, UBE3C, GFRA1, SH3GL3, EVI5, NRIP1, SARAF,
LGALS4, SNX7, DNAJC4, PSMC3IP, POLR2M, MED30, MOV10L1, SH3GLB1, LMO4, SLAIN2, NUP62CL, ACP5, HOXA1, DEK, SELENOS, ARL2BP, TMEM107, GREB1L, FUCA1, TMEM9B, STRAP, ABHD14A, HEBP2, RALA, RTKN,
TOR2A, SCOC, LMBR1L, UROD, OOEP, DMRT1, MOSPD1, ID3, PBX2, BTBD10, SPZ1, NPBWR1, RPS6KA4, DPPA4, CILP2, C11orf16, CYTH2, CYSTM1, SPTBN4, GCHFR, ROBO4, QNG1, ADORA2B, HEMK2, IMMP1L,
SGSM3, SCRN2, NELFB, VILL, TBC1D7, CDKN1C, C1orf174, DGAT2, ASL, TEX11, RNF19B, APOD, AKAP11, MNS1, ANAPC15, AK6, LGMN, LRP8, SLC6A16, RCHY1, STEAP2, CRBN, MINPP1, CA3, SAA4,
CDKN3, CHAF1A, RDH14, ITGA3, GNG10, NPHP3, ACADVL, BUD23, CLGN, DHRS3, NARF, TMEM141, HORMAD1, TRAPPC3, CREG2, COA7, POLR3H, BIK, MPZL1, ZMIZ1, CTHRC1, PCCB, GCA, DNAJB13, TBC1D10A,
AKIRIN1, PLIN2, PLAT, CDCA7L, PRMT2, SERINC2, PACSIN1, APLF, PBK, HPN, KYAT1, IGF2BP3, SERPINF1, SMYD3, PDK3, LONP2, GLRX2, ETV1, INHBA, HPCA, CPN1, RADX, WIPI1, POU6F1, VCPKMT,
ZNG1A, IL33, CDADC1, PKIG, KRT8, RHOBTB1, HBP1, PTPN1, ETFBKMT, NPRL2, ATG4A, HDHD3, DCBLD1, GPR180, DYRK3, CFDP1, PRMT1, PEX5, FYCO1, GALM, RAP1A, THNSL2, UBE2J2, HOXA10, PLEKHB1,
B9D1, C8orf58, STK31, HMGCL, TMEM68, PRMT6, EEPD1, BEND4, HAGH, SLC9B2, F2R, SLC16A13, LIPH, GPSM3, PYCR2, RAB5A, ZNF593, SLC51A, DIXDC1, PTGIS, UBE2S, EGFL6, TLK2, LMNA, HSDL2,
MGLL, CFAP68, AARD, LIMCH1, HCCS, TRNAU1AP, PRKRA, VPS36, TMEM218, THAP11, SHKBP1, PLIN5, LYSMD2, PPTC7, UBTFL1, HDDC2, SOHLH2, GABRA1, MEIS1, EBF1, PLK3, ETFRF1, GCM2, CCND3, TDG,
HEXIM1, LOC107985101, RPP21, NGLY1, HOXA2, GOLM1, NFKB1, APIP, MTX2, SENP3, NFYB, VWA3B, CBY1, EIF2B3, ERF, PSMD10, TERB2, MTG1, MGAT3, MYD88, STAT6, SMPDL3B, SAMD10, ERGIC2, CBR1,
UNG, GALE, VKORC1, FLRT3, SMIM10L1, ALOX5AP, AMDHD1, IL17RA, SDR39U1, IFTAP, TRAPPC2, PGLS, PSMB10, SCAMP1, EGLN3, ZNF703, DSTYK, EI24, CCPG1, HOXA4, NAA50, DNAJC2, RPUSD3, DPPA2, INKA2,
IFT74, HOXA7, DNMT3A, IFNGR1, ZNF32, MRGPRE, CENPK, LRP2, CD80, ARHGAP9, SPRING1, NTRK1, TMEM41A, REC114, ECSIT, DKK1, TEKT1, CNTFR, OBSL1, MGAT4A, TMEFF1, MBNL2, NT5E, ABHD8, EXOSC7,
TBC1D12, PDGFRL, DLAT, STX7, ESF1, WDR26, PSIP1, NDUFAF6, MTHFS, CA4, MYO1F, RRAD, TAF13, HOXB6, MYO7A, TDRKH, ATP23, GLMN, YEATS4, RAE1, ACTR6, RFK, RBM44, PLCE1, GPX7,
CALCOCO2, NSUN2, PGCKA1, CLDN9, FBXO9, FAM124A, HOXB1, POP4, PINK1, OPTN, KNSTRN, ARG2, TCF7L2, PHYH, THBS1, BCKDHA, PLAC9, AVPI1, RBMS1, GIPC2, RPL3L, NOSTRIN, DDX52, CAPN10, TGM1,
STEAP1, METRN, STEAP3, TRAPPC2L, RBM17, GLUD1, EPHA2, ZNF423, TAX1BP1, RARB, BORCS5, CRACDL, RPP40, NUDT4, COQ8A, TMEM106C, CD3D, EXOSC9, FAM76A, FOXF2, PTPMT1, CRY1, SERPINH1, XKRX, DOK6,
SYNGR1, CENPM, AURKAIP1, CYB561D2, PMEPA1, TTLL1, CASP8, RARS2, HOXB5, LZTFL1, SDF2L1, TRIM75, DCTN1, MRPS15, LTA4H, AMFR, KYAT3, JOSD2, IER5L, FSD1, CATSPERZ, ENPP3, HOXA5, PRXL2C, ADCY2,
FAM204A, UAP1, C5orf63, SLC25A12, VARS1, GMFG, PEX7, DUSP14, ARL6IP4, BPGM, DDX4, CASQ1, PLD4, PEA15, MARCHF8, GPX8, TAL2, CHST5, TMTC1, HSF2BP, CALML4, GLTP, RIPK3, EPHA10, CGRRF1,
PMAIP1, SLC7A7, CCL25, MFAP5, MREG, PDLIM3, NECTIN2, SCYL1, RPA2, WASHC3, ETHE1, MTMR14, LDLRAP1, TFDP2, PPDPF, NEK2, IRF2BPL, ARL4D, SPRED1, HMGA2, RMDN3, CENPS, TSNAX, KCNJ2, FEZ2,
TCF15, BTBD1, PTGES, MRPS30, LANCL1, MCL1, EXOSC3, MSX2, FKBP10, TAF7L, ARF3, EMILIN1, EEA1, STX18, KHSRP, RNF17, SERBP1, SETD3, ANXA3, PITX2, KIZ, CUTC, CSRNP1, ANXA5, ZCCHC17,
FXN, IFT81, TMEM119, JKAMP, PKP2, PRDX5, AZGP1, BLVRA, PRSS50, PTPRU, NT5C3B, CHRAC1, CDC42EP3, ATP1A4, PGAM2, PDGFRA, NMRAL1, CD37, DSE, DAPK2, ARL6, TLE5, CHID1, TOP2B, TCP11L2,
KLF12, SLC25A15, SESN1, KLK8, CYP26B1, CGN, MVB12A, MAEL, AMOT, SLC35G2, CNEP1R1, GGH, DHX32, PPM1J, UBR7, ZNF746, SRMS, UBE2T, PDLIM2, ADA, HDC, SLC6A14, HMMR, DNAJC3, RIDA,
ENC1, SNX3, LONRF1, SLC2A1, LIMS2, TMEM88, GNPDA2, HAUS1, TEKT2, ERI1, FOLR1, KLHL23, IMPDH1, SNUPN, STARD7, ATP6V0D1, RHOC, ITGB1BP1, STOX2, GDPD5, RHOT1, PIN1, PBX1, HVCN1, PSMA8,
FAM169A, FAM91A1, ARHGEF26, DPH3, DHRS1, PIM3, HSPA1A, EPAS1, PSMG2, ID1, TTC8, FBXW8, VSIG2, C15orf40, SIGIRR, STK17B, PEG10, NAGK, NAPSA, PSMD9, MTUS2, ENSA, PAWR, DUSP9, SP8,
AGMAT, DDI2, FAM178B, CCDC181, TM4SF5, FEZ1, WFIKKN1, RAB40C, GABPB2, SSBP3, DNMT3L, PLA2G10

Set: GSE162739_8_v_1_bap1_mouse
bap1ko wt ra mouse embryonic stem cells sample type vs bap1 ko sample type mesc (RummaGEO, )
Study: GSE162739
Link: https://rummageo.com/term-search?q=GSE162739
